Organism: Homo sapiens
Source: Harmonizome dataset CMAP Signatures of Differentially Expressed Genes for Small Molecules
Set type: small molecule perturbation
Association: gene-small molecule associations by differential expression of gene following small molecule perturbation
Measurement: gene expression by microarray

Increased expression (100):
- ALOX5 (arachidonate 5-lipoxygenase)
- ANKMY1 (ankyrin repeat and MYND domain containing 1)
- ARAP1 (ArfGAP with RhoGAP domain, ankyrin repeat and PH domain 1)
- ARHGEF1 (Rho guanine nucleotide exchange factor 1)
- ARTN (artemin)
- ASCL1 (achaete-scute family bHLH transcription factor 1)
- ATP2B4 (ATPase plasma membrane Ca2+ transporting 4)
- B3GNT4 (UDP-GlcNAc:betaGal beta-1,3-N-acetylglucosaminyltransferase 4)
- CACNA1A (calcium voltage-gated channel subunit alpha1 A)
- CAMTA2 (calmodulin binding transcription activator 2)
- CD52 (CD52 molecule)
- CDHR2 (cadherin related family member 2)
- CHKB (choline kinase beta)
- CHST3 (carbohydrate sulfotransferase 3)
- CLCN7 (Cl-/H+ antiporter 7)
- CLGN (calmegin)
- CRTC1 (CREB regulated transcription coactivator 1)
- DCBLD2 (discoidin, CUB and LCCL domain containing 2)
- DICER1 (dicer 1, ribonuclease III)
- DIO2 (iodothyronine deiodinase 2)
- DOCK5 (dedicator of cytokinesis 5)
- DSCC1 (DNA replication and sister chromatid cohesion 1)
- DUSP13B (dual specificity phosphatase 13B)
- EPM2A (EPM2A glucan phosphatase, laforin)
- FGB (fibrinogen beta chain)
- FHOD1 (formin homology 2 domain containing 1)
- FLJ11710
- FOXN2 (forkhead box N2)
- FSCN1 (fascin actin-bundling protein 1)
- FUT1 (fucosyltransferase 1 (H blood group))
- GAB1 (GRB2 associated binding protein 1)
- GGA3 (golgi associated, gamma adaptin ear containing, ARF binding protein 3)
- GPLD1 (glycosylphosphatidylinositol specific phospholipase D1)
- GSTT4 (glutathione S-transferase theta 4)
- GZMK (granzyme K)
- HBEGF (heparin binding EGF like growth factor)
- HMGA1 (high mobility group AT-hook 1)
- IGFBP5 (insulin like growth factor binding protein 5)
- IL20RA (interleukin 20 receptor subunit alpha)
- IL36A (interleukin 36 alpha)
- IL5RA (interleukin 5 receptor subunit alpha)
- IRS2 (insulin receptor substrate 2)
- ITGA3 (integrin subunit alpha 3)
- ITM2C (integral membrane protein 2C)
- KAT6A (lysine acetyltransferase 6A)
- KLK8 (kallikrein related peptidase 8)
- KMT2A (lysine methyltransferase 2A)
- LAMB4 (laminin subunit beta 4)
- LBX1 (ladybird homeobox 1)
- LSM14B (LSM family member 14B)
- MAL (mal, T cell differentiation protein (MAL blood group))
- MARK4 (microtubule affinity regulating kinase 4)
- MAST4 (microtubule associated serine/threonine kinase family member 4)
- MRTFA (myocardin related transcription factor A)
- MTA2 (metastasis associated 1 family member 2)
- MYH8 (myosin heavy chain 8)
- NECTIN1 (nectin cell adhesion molecule 1)
- OGG1 (8-oxoguanine DNA glycosylase)
- PDE4C (phosphodiesterase 4C)
- PDE8B (phosphodiesterase 8B)
- PDXK (pyridoxal kinase)
- PEX26 (peroxisomal biogenesis factor 26)
- PGAP1 (post-GPI attachment to proteins inositol deacylase 1)
- PGR (progesterone receptor)
- PHF3 (PHD finger protein 3)
- PLD3 (phospholipase D family member 3)
- PLEKHG3 (pleckstrin homology and RhoGEF domain containing G3)
- POM121L2 (POM121 transmembrane nucleoporin like 2)
- PPP3R1 (protein phosphatase 3 regulatory subunit B, alpha)
- PRB1 (proline rich protein BstNI subfamily 1)
- PRKACA (protein kinase cAMP-activated catalytic subunit alpha)
- PSG3 (pregnancy specific beta-1-glycoprotein 3)
- PXN (paxillin)
- RASAL2 (RAS protein activator like 2)
- RASSF2 (Ras association domain family member 2)
- RASSF4 (Ras association domain family member 4)
- RBM5 (RNA binding motif protein 5)
- RND2 (Rho family GTPase 2)
- SAYSD1 (SAYSVFN motif domain containing 1)
- SECISBP2L (SECIS binding protein 2 like)
- SEMA4A (semaphorin 4A)
- SETBP1 (SET binding protein 1)
- SLC35E2A (solute carrier family 35 member E2A (pseudogene))
- STK4 (serine/threonine kinase 4)
- STX1A (syntaxin 1A)
- SULT4A1 (sulfotransferase family 4A member 1)
- TFAP2B (transcription factor AP-2 beta)
- TFE3 (transcription factor binding to IGHM enhancer 3)
- TK2 (thymidine kinase 2)
- TRD (T cell receptor delta locus)
- TTC38 (tetratricopeptide repeat domain 38)
- UNC119 (unc-119 lipid binding chaperone)
- USP46 (ubiquitin specific peptidase 46)
- VASH2 (vasohibin 2)
- WDR62 (WD repeat domain 62)
- ZC3H7B (zinc finger CCCH-type containing 7B)
- ZFP36L1 (ZFP36 like 1 zinc finger CCCH-type)
- ZFYVE9 (zinc finger FYVE-type containing 9)
- ZNF202 (zinc finger protein 202)
- ZNF440 (zinc finger protein 440)

Decreased expression (97):
GINS4, NPIPB15, ZNF83, LINS1, ZNF160, FAM86C1P, FBXW12, ERN2, IFI6, CILK1, JMJD4, SIRAL2, GTF2I, ZNF768, PRR14L, WDR76, DNAJC7, NUBPL, ZNF623, GUSBP3, USP36, RFTN1, B9D2, ACTR8, LRCH1,
ERCC4, KLHL21, TEAD1, CARD8, HIRA, IFI35, RNF126P1, TRAPPC11, TMEM39B, NDUFAF7, CCDC69, ANXA2P3, ALKBH4, PLA2G4C, VEZT, SPAG4, MVP, CORT, TIMM50, TRMT2B, SLC38A12, HMGB3P1, SMG1, TOM1, CPAP,
KLHL27, BCL11B, DDX43, GTF2H3, OPA3, MBTD1, MAP3K1, AFF4, ALPK1, ZNF652, ETAA1, CGREF1, ZNF675, ZNF442, XRCC2, ARRB1, CRY2, ZNF85, ZNF721, VCPIP1, PCDHGB5, SYCP2, TEP1, MOCS3, TUBA3C,
TTBK2, ACADSB, MANBA, ZNF468, SUZ12P1, CLSPN, PHACTR4, MGC12488, PROCR, ZNF430, RIPK1, GPRASP3, KIAA0894, TRPC4AP, H1-3, ITGA2, RGS19, RGS2, PRICKLE3, WHR1, MAGT1, GTF2A1

Gene list: sulfapyridine-6799
